BRD-K28120222_Prestw-550_MCF7_6.0_h_10.0_um
Homo sapiens, Harmonizome dataset LINCS L1000 CMAP Signatures of Differentially Expressed Genes for Small Molecules

Set type: small molecule perturbation
Association: gene-small molecule associations by differential expression of gene following small molecule perturbation
Measurement: gene expression by L1000 assay

Increased expression (76):
- 1060P11.3
- ABCB6 (ATP binding cassette subfamily B member 6 (LAN blood group))
- ABHD4 (abhydrolase domain containing 4, N-acyl phospholipase B)
- ADM (adrenomedullin)
- AKR1B10 (aldo-keto reductase family 1 member B10)
- AKR1C1 (aldo-keto reductase family 1 member C1)
- AKR1C2 (aldo-keto reductase family 1 member C2)
- ANKRD12 (ankyrin repeat domain 12)
- ASNS (asparagine synthetase (glutamine-hydrolyzing))
- ATP2B1 (ATPase plasma membrane Ca2+ transporting 1)
- BMP2 (bone morphogenetic protein 2)
- CDKN1A (cyclin dependent kinase inhibitor 1A)
- CEMIP (cell migration inducing hyaluronidase 1)
- CXCL8 (C-X-C motif chemokine ligand 8)
- DDIT4 (DNA damage inducible transcript 4)
- DNAJB1 (DnaJ heat shock protein family (Hsp40) member B1)
- DUSP5 (dual specificity phosphatase 5)
- EIF5 (eukaryotic translation initiation factor 5)
- ELANE (elastase, neutrophil expressed)
- EPHX1 (epoxide hydrolase 1)
- EXT1 (exostosin glycosyltransferase 1)
- FOSL1 (FOS like 1, AP-1 transcription factor subunit)
- FTH1 (ferritin heavy chain 1)
- G6PD (glucose-6-phosphate dehydrogenase)
- GABARAPL1 (GABA type A receptor associated protein like 1)
- GARS1 (glycyl-tRNA synthetase 1)
- GCLM (glutamate-cysteine ligase modifier subunit)
- HBB (hemoglobin subunit beta)
- HBEGF (heparin binding EGF like growth factor)
- HCAR3 (hydroxycarboxylic acid receptor 3)
- HERPUD1 (homocysteine inducible ER protein with ubiquitin like domain 1)
- HMGCS1 (3-hydroxy-3-methylglutaryl-CoA synthase 1)
- HMOX1 (heme oxygenase 1)
- HSPA1A (heat shock protein family A (Hsp70) member 1A)
- HSPA6 (heat shock protein family A (Hsp70) member 6)
- HSPH1 (heat shock protein family H (Hsp110) member 1)
- HTATIP2 (HIV-1 Tat interactive protein 2)
- IGKC (immunoglobulin kappa constant)
- IGKV1-5 (immunoglobulin kappa variable 1-5)
- IGKV4-1 (immunoglobulin kappa variable 4-1)
- IGL (immunoglobulin lambda locus)
- IGLJ3 (immunoglobulin lambda joining 3)
- IL1R2 (interleukin 1 receptor type 2)
- ISG20 (interferon stimulated exonuclease gene 20)
- JMJD6 (jumonji domain containing 6, arginine demethylase and lysine hydroxylase)
- KCTD5 (potassium channel tetramerization domain containing 5)
- KDM3A (lysine demethylase 3A)
- KEAP1 (kelch like ECH associated protein 1)
- KLF4 (KLF transcription factor 4)
- ME1 (malic enzyme 1)
- MSRB1 (methionine sulfoxide reductase B1)
- NQO1 (NAD(P)H quinone dehydrogenase 1)
- NQO2 (N-ribosyldihydronicotinamide:quinone dehydrogenase 2)
- P4HA2 (prolyl 4-hydroxylase subunit alpha 2)
- PIR (pirin)
- PLAUR (plasminogen activator, urokinase receptor)
- PRUNE1 (prune exopolyphosphatase 1)
- S100P (S100 calcium binding protein P)
- SATB2 (SATB homeobox 2)
- SLC48A1 (solute carrier family 48 member 1)
- SLC7A11 (solute carrier family 7 member 11)
- SORBS2 (sorbin and SH3 domain containing 2)
- SPRR3 (small proline rich protein 3)
- STXBP1 (syntaxin binding protein 1)
- TGFA (transforming growth factor alpha)
- TGFBI (transforming growth factor beta induced)
- TMEM158 (transmembrane protein 158)
- TNFRSF12A (TNF receptor superfamily member 12A)
- TNFRSF1A (TNF receptor superfamily member 1A)
- TRIM16 (tripartite motif containing 16)
- TUBB2A (tubulin beta 2A class IIa)
- TXNRD1 (thioredoxin reductase 1)
- UCHL1 (ubiquitin C-terminal hydrolase L1)
- VEGFA (vascular endothelial growth factor A)
- WNT5A (Wnt family member 5A)
- ZFP36 (ZFP36 zinc finger CCCH-type)

Decreased expression (62):
- ACACB (acetyl-CoA carboxylase beta)
- ACTA2 (actin alpha 2, smooth muscle)
- ADD3 (adducin 3)
- ADH5 (alcohol dehydrogenase 5 (class III), chi polypeptide)
- AGR2 (anterior gradient 2, protein disulphide isomerase family member)
- APOLD1 (apolipoprotein L domain containing 1)
- ARHGDIB (Rho GDP dissociation inhibitor beta)
- B3GNT1
- BASP1 (brain abundant membrane attached signal protein 1)
- C3 (complement C3)
- C7 (complement C7)
- CD24 (CD24 molecule)
- CDH1 (cadherin 1)
- CILP (cartilage intermediate layer protein)
- COL4A3 (collagen type IV alpha 3 chain)
- CXCL14 (C-X-C motif chemokine ligand 14)
- DCN (decorin)
- ESR1 (estrogen receptor 1)
- F2R (coagulation factor II thrombin receptor)
- GALNT6 (polypeptide N-acetylgalactosaminyltransferase 6)
- GATA3 (GATA binding protein 3)
- GUCY1A1 (guanylate cyclase 1 soluble subunit alpha 1)
- HES1 (hes family bHLH transcription factor 1)
- IGF1 (insulin like growth factor 1)
- KRT7 (keratin 7)
- LGALS3BP (galectin 3 binding protein)
- LRRC17 (leucine rich repeat containing 17)
- LXN (latexin)
- MARCKS (myristoylated alanine rich protein kinase C substrate)
- MARCKSL1 (MARCKS like 1)
- MECOM (MDS1 and EVI1 complex locus)
- MEIS2 (Meis homeobox 2)
- MGP (matrix Gla protein)
- MLPH (melanophilin)
- NFIB (nuclear factor I B)
- NFKBIA (NFKB inhibitor alpha)
- NR2F1 (nuclear receptor subfamily 2 group F member 1)
- NR2F2 (nuclear receptor subfamily 2 group F member 2)
- NRIP1 (nuclear receptor interacting protein 1)
- NUAK1 (NUAK family kinase 1)
- OGN (osteoglycin)
- PDK4 (pyruvate dehydrogenase kinase 4)
- PEG10 (paternally expressed 10)
- POSTN (periostin)
- PRDX2 (peroxiredoxin 2)
- PSPH (phosphoserine phosphatase)
- PTGDS (prostaglandin D2 synthase)
- PTGIS (prostaglandin I2 synthase)
- PVALB (parvalbumin)
- SERBP1 (SERPINE1 mRNA binding protein 1)
- SERPINA3 (serpin family A member 3)
- SERPINA5 (serpin family A member 5)
- SOX4 (SRY-box transcription factor 4)
- SPDEF (SAM pointed domain containing ETS transcription factor)
- SPTBN1 (spectrin beta, non-erythrocytic 1)
- SRPX (sushi repeat containing protein X-linked)
- TACSTD2 (tumor associated calcium signal transducer 2)
- TFF1 (trefoil factor 1)
- TJP2 (tight junction protein 2)
- TNNT1 (troponin T1, slow skeletal type)
- TNS3 (tensin 3)
- VCAN (versican)
